MET_knockout_253_GSE30651
Homo sapiens, Harmonizome dataset GEO Signatures of Differentially Expressed Genes for Kinase Perturbations

Study: GSE30651
Link: http://www.ncbi.nlm.nih.gov/geo/query/acc.cgi?acc=GSE30651
Set type: kinase perturbation
Association: gene-kinase associations by differential expression of gene following perturbation of kinase
Measurement: gene expression by microarray

Increased expression (300):
STX18, EGLN2, NPRL2, KEAP1, TTC36, ADIPOR2, POLR1C, MICOS13, DCPS, FBL, DPYD, AFM, IL17RC, NELFE, NDUFB8, HACL1, ESRP2, LRRC47, NDUFA7, NDUFA8, NAPRT, APOE, CNPY2, AHSG, CHCHD1,
CHCHD7, ATPAF2, SDHAF2, ABCB6, FAU, PPDPF, F10, DDRGK1, LRPAP1, IRF3, UFSP1, DAPK3, ETFB, DGAT1, USP39, ARRDC2, MZT2A, SLC6A12, TMX1, MRPL34, MFN1, MTRF1, RING1, EMC8, ALDOA,
MRPS34, MTHFD1, GIT2, PEX16, DDT, TAF13, TMEM53, COMMD9, CERS2, RBFA, TSR3, CLNS1A, AAMP, MED6, FMC1, COX6B1, PSMB2, SEC14L2, PLCL2, PECR, GALT, FLAD1, MRPS16, CIAPIN1, NDUFV3,
RAB17, LAMTOR2, APOA1, SCARB2, SH2B1, C18orf32, C19orf53, MTIF3, ASGR1, EIF2B4, TMEM205, HMGCL, EDRF1, SLC25A10, TMEM101, BZW2, INPP5K, CHCHD10, CTCF, CRELD1, SUPT3H, UBL3, PDCL, BBS7, HNRNPDL,
PARD3B, OGFOD2, TRAP1, MED27, EEF1B2, UTP11, BRIX1, ARPC4, NDUFA13, KARS1, MOGS, VPS11, ST3GAL6, APOH, POLR2J, EDA2R, APBA3, CRLS1, MRPL12, DHX37, CDC16, MYBBP1A, RAB21, SERPINC1, TMEM192,
RPL19, SDF2, VAMP8, SH3YL1, PUM3, FCF1, BCAS2, VRK3, ARHGEF18, ALKBH7, CHMP3, MRPS21, CHURC1, NUDT16, CLPP, TMEM216, SLC25A26, ORMDL3, DENND2A, EMC9, C17orf67, TCN2, MRPL58, ABCF1, SNRPB,
RPL35A, EXD2, PPP1CA, EDF1, MIX23, ENTR1, ARFGAP1, IPO13, PCID2, OSER1, NR6A1, C16orf89, RPL27, VTI1B, SRSF9, DRG2, ATP6V1G1, COX4I1, NGDN, DNAJC7, PITPNB, KYNU, DALRD3, POLR2H, CNST,
TMEM125, PRODH2, ING4, CDIPT, TRIR, COG2, TRAPPC13, ABHD11, FABP6, MRPL14, KLF1, PI4K2A, SNX17, KATNA1, GID8, UQCR11, SQOR, DROSHA, MBL2, MTHFS, NIPBL, RHBDL1, TMT1B, NDUFB2, CLK3,
SCARF1, ASCC1, CFB, BIK, ZFAND2B, PSMB10, SMPD1, COX15, NAA10, FAM167B, KDM6B, ARFGAP2, TRMO, HINT2, PCED1A, SBDS, TRMT1, SLC30A6, RPAIN, ADCK5, GRPEL1, COX14, SERPINF1, NAT8B, ABCF2,
TCAIM, ELAC2, PTGES2, CLEC1A, H4C9, UPF2, TMEM256, IFT20, TMBIM6, STAMBP, RNF25, TFPT, ABHD17C, TIMM10B, SGK2, PYROXD1, GPR137, MPG, RBM42, C11orf97, NDUFA6, OS9, FKBP2, JOSD2, RPS15,
CDH11, RNF5, ACO2, RHOT2, MRPS7, COX17, HSD17B8, PRPF38B, NOSIP, ATP5PD, ABCC6, VMO1, HNRNPH1, SPAG7, MRPL10, RIOK1, ALKBH4, BTD, RSL24D1, LAMTOR1, PSMB5, TFG, SMPD2, EIF2AK1, F2,
TUFM, C8G, STRA13, MGLL, EIF3G, PCIF1, BRK1, TGFBRAP1, LINS1, IER3, RUVBL1, OSBPL11, CCDC107, NDUFB7, TSSC4, NR1H3, UBXN6, AP3S2, RPL7L1, PHLPP1, CEP89, GLYAT, FGA, NSUN4, PHKG2

Decreased expression (300):
TMEM71, CDHR3, ATXN10, ACP6, DAB2, PCYOX1, MFSD1, CFAP20DC, PIK3CB, ANKRD49, STYX, CUL4A, TAGAP, LSM8, VPS35, AMFR, DHRS1, COMMD3, GLT8D2, RAB4A, KBTBD2, SRSF11, NUDC, ANKRD27, HLCS,
MOB1B, TMEM127, NDUFB11, ORC6, EIPR1, BMP4, BAHD1, VKORC1L1, HYAL1, COL6A2, DENND5A, COX5A, ALCAM, STK11IP, MOSPD1, EMC3, SLC17A5, ZMAT3, MLF2, LIPG, STIMATE-MUSTN1, RAB28, BHMT2, RPS4Y1, DCN,
RABIF, COL4A1, COL4A2, NRN1, DBR1, CSK, CLU, SPCS1, RASGRP3, RBMS1, ATP7A, C6orf120, ENPP5, PPP1R2, SOX13, EIF4ENIF1, RNF141, EP300, FRK, ACTB, EIF4H, GTF3C3, JKAMP, AKR1A1, TBCD,
SLC49A4, SLC6A8, IPO5, F2R, TFDP1, THUMPD1, SPECC1L, APP, TBC1D2B, MAN1B1, SLC25A5, RNF6, PLPP2, ZNF219, ZBTB24, PRDX3, RAB11B, GOLIM4, APPBP2, RRAS, OSTM1, EI24, PDGFA, GSS, P2RX4,
MRPL18, MAML1, SSU72, ZFAND2A, FCHO2, GUSB, RARRES2, MMP15, MSRB2, PROSER1, CCKAR, TERF2, SETD6, YWHAB, BCL2L13, LANCL3, PXK, NMT1, CSTB, LSM3, SMUG1, PPCS, GCC2, ERRFI1, CASP2,
FBF1, QPRT, REEP3, ATP6V1D, MICU2, CD63, ENG, SCAMP3, PKP2, CASP8, LMO4, MAN2B1, TRAM1, RNF44, PTP4A2, CRIM1, FBXL14, XYLT2, TMEM9, ATXN7L2, HP, FTH1, TAF9B, SLC25A11, DNAJC5,
STRBP, NSMAF, NUDT4, UBL5, ISCU, PUM2, COPB2, ZDHHC21, RPL10, NIPA1, USF1, RAB24, PTH, FEZ2, FAABTP, SFXN1, DRAM2, ARMCX2, PSEN1, MSH6, PIP5K1A, THUMPD3, SPARC, NAP1L1, SPP2,
CCAR1, TRIM32, GNB1, CBLC, LARGE1, PRKCD, PRKDC, TOGARAM2, CTNNB1, RNASET2, MCOLN1, IKBKB, CTDSPL, SPTBN2, TTC33, ALDOB, SAV1, GAK, MPP1, COL1A1, RBM4B, ACOX2, PARP3, NEDD1, EPRS1,
SLC4A2, RAB6A, HYCC2, SLC46A1, TIMP2, CLPTM1L, CADPS2, TYK2, CHST15, ABCB8, MYADM, RTRAF, NUBP1, AHDC1, PYGL, ARPC5, SLC7A4, MBNL2, LIMD1, SLC39A11, CST3, MANBA, UBE2B, MIEF1, SNAP23,
ANGEL2, ATP6V1E1, COX6A1, PRR15, ORAI3, REP15, VAPB, SYPL1, RPL23, APOA2, CSNK1D, PLCE1, APEH, TCEAL9, MAPRE1, FAAP20, ATP5MC3, PRKACA, PHKA2, IL17RB, ABHD17A, SSRP1, VPS18, SMPDL3B, OSMR,
CPS1, PARL, ACADM, SLC6A6, TCF21, RAB5C, NR1H2, MYLK, MRPL16, ELOA, GNA11, EXOC2, FAM76B, POLR2E, ZNF175, EXOC4, AMBP, SIAE, TMED10, PIP4P2, KLHDC2, PDS5B, MYL12A, GCA, RGS7BP,
ARL16, SNTA1, SERPIND1, NCBP3, ACTN4, TRAPPC1, IRF2, ARL6IP5, RC3H1, DPP4, RPS6, ZFYVE21, RPS7, OSBPL9, OSBPL2, ADGRL4, NDUFS3, RPL36AL, CDR2, MIS18A, EMCN, CLEC4E, NID1, TRIP12, HEXA
